# Econazole_SW 1271

Organism: Homo sapiens
Source: Harmonizome dataset Tahoe Therapeutics Tahoe 100M Perturbation Atlas
Set type: drug perturbation
Association: gene-drug perturbation associations by differential expression of gene following drug perturbation
Measurement: gene expression by RNA-seq

Econazole perturbation in SW 1271 cell line (Tahoe Therapeutics)

Increased expression (100):
AKAP12, ZMYND8, LDHA, ERRFI1, MT2A, MBNL1, TOP2A, FKBP5, ESYT2, ANGPTL4, TBC1D8, CTNNB1, TXNIP, HSP90AB1, MT1X, HMGA2, BASP1, EFNA5, ANKRD28, P4HA1, ZBTB38, DUSP12, MBNL2, RAD23B, TMSB10,
SPTBN1, POTEF, AKAP13, TOP1, PABPC1, KLF9, HNRNPC, MYOF, SET, PHC3, NPM1, WAC, CAPRIN2, ACTN1, DNER, MORF4L2, UBE2H, TANC2, JAK1, SRGN, SERPINE1, FGD4, TPX2, PER1, CALU,
PTPRG, PTPN1, PNISR, SUZ12, UBC, LATS2, NPAS2, MAP4K5, RPS4X, UBQLN1, NACA, ACSL3, TAOK3, FLNA, OCIAD1, ZFHX3, RPL26, ENO1, PCBP2, SIK3, CCND3, ZFYVE16, PRR16, KIF5B, AKAP9,
MKI67, MYO9B, FOXO3, ZBTB16, PRRC2C, NFKBIA, KIF23, TNRC6A, ATP1A4, TM9SF2, PRKDC, EEF2, NCOA6, SHPRH, PTPN11, HNRNPDL, CALR, PRP4K, USP53, TMEM39A, CEP70, SLC26A2, ARID1A, LDLRAD3, DUSP6

Decreased expression (100):
TRIO CD44 FNDC3B LOC112694756 PHLDB2 VIM OSMR SMAD3 DSCAM ERC2 NCEH1 JMJD1C TPT1 NDRG1 HSP90B1 HSP90AA1 MAP1B ZBTB20 ANXA2 RAD51B ITGB1 VCL TAS2R14 AHNAK IMMP2L
PBX3 NAV2 SEMA4B SVIL IER3 SMYD3 PTK2 RABGEF1 SOD2 BIRC2 COPB1 STAT1 NT5E PARD3 RIGI SEMA3A NEDD4L IGFBP3 WSB1 RORA PDE8A MACF1 RBM39 AP2B1 TXNRD1
TPM4 MAPKAP1 NGLY1 CTNND1 NFKBIZ FAF2 MAP3K2 GBE1 KCNMA1 FBXL2 PAFAH1B1 IFIH1 BDP1 HLA-C RPLP1 PPFIBP1 TTC3 KLF7 GPRC5A BRIP1 ANO6 SDC4 BZW1 N4BP2L2 RPL4
ZFAND3 KMT2E CDCP1 SMG1 KIAA1328 ASPH CXCL8 HDAC9 ANKRD12 DDX5 ZNF609 MBD5 AKT3 THSD4 RTN4 CEP95 TNRC18 UBB SBF2 DTNA MAP3K5 HBP1 GNAS USP34 PPP2CA
